# RING1

Organism: Homo sapiens
Source: Harmonizome dataset CM4AI KOLF21J CRISPRi Gene Perturbation Atlas
Set type: gene perturbation
Association: gene-gene perturbation associations by differential expression of gene A following perturbation of gene B
Measurement: gene expression by RNA-seq

ring finger protein 1. This gene belongs to the RING finger family, members of which encode proteins characterized by a RING domain, a zinc-binding motif related to the zinc finger domain. The gene product can bind DNA and can act as a transcriptional repressor. It is associated with the multimeric polycomb group protein complex. The gene product interacts with the polycomb group proteins BMI1, EDR1, and CBX4, and colocalizes with these proteins in large nuclear domains. It interacts with the CBX4 protein via its glycine-rich C-terminal domain. The gene maps to the HLA class II region, where it is contiguous with the RING finger genes FABGL and HKE4. [provided by RefSeq, Jul 2008] (NCBI Entrez Gene Database, 6015)

Increased expression (272):
TMEM176A, LRG1, RNF222, RGCC, NPIPB7, LRRN4CL, SLC39A5, BHLHE40, LMNTD1, PRR4, ZIC4, HKDC1, SPTBN5, PRSS55, CRB1, ALOX15B, CFHR4, LPAR5, PRB3, PPARGC1A, LIX1, WNT5A, FGF5, GRIN1, KANK4,
MB, CNR2, IKZF3, INSYN1, SYNGR4, GDPD3, CYP4B1, ATOH7, GJB5, RIMBP2, GRIFIN, ERAP2, ADTRP, RNASE9, AKR1C2, HCRTR1, TM4SF1, TXNDC8, ACRBP, TXNDC2, EVPL, PAX6, RGPD3, KCNE1, TNFAIP3,
RIMBP3C, SPINT3, SHCBP1L, GPRIN1, MFAP5, B3GNT6, TNFSF13, TNFSF10, RPE65, NOTUM, KLLN, FAM156A, ADAMTSL5, CHRNB4, PCDH8, CABP4, SPMIP9, ALDOB, CXCL13, SIM1, RHCE, FMO3, FMO2, TMPRSS5, TREX2,
FCMR, SPATA22, CRACDL, KASH5, OR56B2, SPEGNB, THSD8, CIMAP1B, H2BK1, SMIM31, LHFPL7, TEX46, NFILZ, DEFB131B, ABCA8, CLEC6A, OR5P2, ABCC9, CD274, AGTR1, H2BC3, LILRA6, CARD18, MS4A4A, ROBO4,
SLC46A2, FAM3D, OR5H1, ASIC3, ALG10B, PGLYRP1, TMEM179, GJD4, SH3TC1, SIM2, OR2AT4, GOLGA6L4, IFIT2, PLIN4, POTEI, ZMYND10, FCN3, CYBB, PHOSPHO1, APOD, APOF, GAL3ST2, SCNN1B, ITGB7, PDCD1LG2,
RSPH10B, NR2E1, SLC7A4, EPO, MAEL, GPR62, C5AR1, DBX2, MORN1, INSM1, LY96, IGFBP7, C8G, ENTPD8, DRD2, FSHR, KLK15, SCARF1, CCL17, ISL2, IL13, OLFML1, ART4, CSTA, CTAGE15,
UBQLN3, MESP1, KLHL1, AQP9, KLF1, PRM1, SLCO2B1, TIPE2, NAT16, PITX2, SLX1B, SHBG, NKPD1, HSD11B1, ROS1, AMPD1, RIIAD1, DEFB135, GLUD2, CLDN34, NLRP6, GJC2, RHOV, MMRN1, CD34,
C10orf90, TRPM2, C4BPA, VENTX, OR4D2, CFI, DND1, KIF19, HTR4, DHRS9, TGM5, FCGR3B, SIDT1, TBX19, FIGNL1, MRRF, TRPV3, DIP2C, SNAI2, SKA1, APOLTP, CNOT10, SLITRK4, CHD7, PSAT1,
DDIT4, EHD2, PTPN21, POLK, WRN, ANKRD17, SPTY2D1, ELAVL4, NUBPL, PDGFRL, NPIPB4, CCNY, FMNL2, PPP1R9A, HSP90B1, PDS5A, GABRD, PCDHB12, H3C14, ATP2B1, PGAP3, NSUN7, IPO11, NFKBID, CTSO,
IDUA, PTGER1, PRODH, IL2RB, STAT2, RAPH1, PAK3, PRNP, TLCD3A, NHEJ1, SERTAD2, HMGN5, AHCTF1, SETD5, HTR7, KDM6B, A2ML1, CHADL, TRPC4, CNOT11, ESRRG, PRIM1, CDON, GSG1L, LOC124902694,
DBP, AFF4, DPCD, FAM133B, GPR180, THAP2, MFSD6, MSH5, TCTN1, IBTK, MYLIP, ACACA, SRPRB, CELF1, GRAMD4, KCNG3, PDE4A, TJP2, CANT1, MOB3B, TAF11, ZNF607

Decreased expression (134):
ERFE, TNS1-AS1, BGLAP, SLC52A1, OR6A2, NBPF8, CYP26A1, CRYGN, TLE6, DRP2, LMNTD2, EDN3, ARL15, PTGS1, OR13A1, CD38, IRF8, CFAP58, PADI1, TPPP, FRMPD1, AASDHPPT, MTMR11, IRF7, RAB3IL1,
BNC1, KCNRG, RXFP1, PPP1R1B, SLC5A9, SIX6, DRC3, AGA-DT, CFAP126, FOLR1, STYXL2, ZBTB44, RIPK4, ZFP57, DPF3, NKX3-1, MGAM, CNTNAP4, TFAP4, TECPR2, GALR1, MAPKAPK5, ENPP5, ING4, PAQR9,
HSF5, NCS1, PHYHIP, NBAS, CCDC159, TFAP2E, MAT1A, MAZ, UNK, ZHX3, ZNF583, FBXO2, TDRD12, ART3, MEX3C, CHURC1, PIGX, ZIC1, PYGM, RALY, DUSP28, VPS37D, TRDN, SPEF2, RNASE4,
MAP6D1, C1orf122, HLA-C, RPL21, PIR, YWHAH, TINCR, C2orf76, IFI6, PTCH1, ISOC2, PRKDC, FAM3A, FJX1, PABPC1, KRABD3, IMMT, NTNG1, STK32B, HTR2B, SNCB, NAPRT, ZNF7, FHDC1, SAAL1,
PSMD4, STMN1, SRP72, STAT5A, BTG3, TCF19, THAP7, AKT3, RPL22L1, CPNE7, UBR5, SPAG7, PYM1, TRNT1, SCO2, POC5, CEP44, MRPS30, TAB3, NEIL2, ZNF684, PNPLA8, ZFP1, BANF1, INTS15,
AMPD3, TEX14, GPATCH2, RGS6, TMEM14A, PA2G4, DCAF11, TLN2, GPATCH4
